NRAS DEPLETION - siRNA siMut12 human GSE12445 sample 1029
Homo sapiens, Enrichr library Gene Perturbations from GEO

Study: GSE12445
Set type: genes differentially expressed after knockdown, knockout, mutation or overexpression of the named gene
Resource: http://www.ncbi.nlm.nih.gov/geo/

Up-regulated or higher (288):
MZT2A, DAZAP2, RNPEP, GARS1, MT1F, B2M, GSN, TENT5A, GSTO1, NQO1, MIR1244-3, CYP27A1, RPS2, FTH1, QARS, SNRPD2, COX7C, IMPA2, RETREG1, CTSA, IARS1, CCNG1, RPS3A, DDIT4, MT2A,
MMP2, GPI, CAD, LDHB, GLT8D2, EIF4A2, COXFA4, SERPINA3, SNAI2, SAT1, BNIP3, COX5B, ZFAND5, SELENOW, PNN, PSMG2, SYNM, MKNK2, RPA3, HEXB, RPLP0P6, ST13, VAMP3, PLP1, NPTX2,
COX6C, PGK1, FOXC1, MMD, TBCA, EIF3K, SPTBN1, PFKM, NOP53, LAMTOR5, S100B, ALDOC, WDR12, AHCY, PLS3, MT1X, ACAN, TOMM7, PSME2, TUBA1A, DDOST, RPL13AP6, MORF4L2, AARS1, SLC7A5,
CFL1, NME4, HK1, THYN1, SRPX, HUWE1, RBPJ, ATP5PF, RPL4, SPCS1, UQCRH, HLA-C, CHMP2A, FDFT1, IFITM2, MDH1, MAGED1, VIM, NAP1L1, OAZ1, F12, NNMT, RTN3, NRN1, HMGN3,
TMED10, MRPL23, RPL30, RPL31, GSTM2, SLIRP, FBXO7, RPL12, AKR1C2, YBX1, HADHA, RXRG, ATP5PO, EIF3H, ASNS, GABARAPL2, VPS28, PABPC1, REV3L, CD9, COX7A2, TKT, SERPINH1, BTBD3, LPCAT1,
HADHB, SLC35E2B, ATP5PD, RPL9, NDUFV1, AKAP12, MORF4L1, RPL22, UQCRC1, LSM7, RPS7, RPS15A, TMEM59, MIF, SNURF, PIR, PPT1, METRN, RPS16, HNRNPA1P10, UBE2V1, GNPAT, FTH1P5, NCALD, NDRG1,
PSME1, NDUFA13, PUS7, PABPC3, GSTP1, EEF1A1, AKR1C1, TSPO, SOD1, IFI16, UBE2E1, HLA-A, GSTA4, NDUFB4, KIF20A, S100A6, GLO1, CCNI, MTCH1, NPIPA1, POLR2J, SLC25A6, DHRS3, MCF2L, RPL27A,
GABARAP, IRS2, GYPC, LAMC1, PSAP, GLUL, ISYNA1, MYH10, RPLP0, UQCR10, ADD3, WARS1, COX8A, A2M, GNAS, RPL13A, RPL3, ASS1, GSTM3, CCL2, SEC31B, HSPB1, LITAF, SKP1, ECH1,
SEPTIN7, JAM3, HLTF, ATP5MG, PCOLCE, COPB1, TPT1, IFITM3, DDR2, OAT, NACA, PCDHGB3, LAPTM4B, ACAT1, NDUFB5, ATRAID, TPI1, PGM1, MRPS33, RPS27A, PODXL, ETFB, FAM162A, SPARC, CTNNA1,
H3P6, PAM, UQCRFS1, SCD, ARPC1A, OTOR, GSTK1, ESD, DECR1, COX6B1, RPL23A, ITM2B, ALDH9A1, ATP5F1C, ID1, NDUFC1, VCAN, TNS3, CKAP4, IFITM1, LOC100505584, FBL, GUSB, GTF2IP1, GPX4,
ADAR, FZD7, EPHX1, S100A4, RAB13, TRMT112, FXYD3, COX7B, EIF3L, EEF1A1P9, AHNAK, CHPT1, ACOT13, CHCHD2, TECR, LGALS1, UQCRC2, TAPBP, NDUFA1, EIF3E, PDIA6, SRP14, ATP5MF, SNX3, NPC2,
PRDX4, FTL, UBB, MT1E, UGP2, ANXA4, CD99, LTA4H, ACSL3, SNHG32, CAT, PTTG1, TGFBI

Down-regulated or lower (312):
ABCF1, ACTB, ACTG1, ACTN1, ACTR2, ACTR3, ADRM1, ADSL, AIM2, AKR1B1, ALDH1A3, ANXA1, ANXA2, ANXA2P2, ANXA5, AP1S2, ARL6IP1, ARPC2, ARPC5L, ATP1B3, ATP5F1B, ATP5PB, ATP6V0B, AUP1, AURKA,
AURKAIP1, AXL, BAMBI, BIRC2, BZW1, C1QBP, C8orf33, CAB39, CALM2, CANX, CAP1, CAPN2, CAPRIN1, CAV1, CBX3, CCDC86, CCNB1, CCNC, CCT2, CCT3, CCT5, CCT7, CD59, CD63, CDC20,
CDK4, CENPU, CERS2, CFAP298, CHCHD3, CKS1B, CLIC1, COPS3, COPS6, CORO1C, COTL1, COX6A1, CSRP2, CTSC, CYC1, DAP3, DBI, DDAH1, DDX21, DDX39A, DDX56, DKC1, DLK1, DNAJA1, DNAJC7,
DRAP1, DSTN, DYNLL1, DYNLT3, EBNA1BP2, ECHS1, EEF1B2, EEF1G, EEF2, EHBP1, EIF1, EIF3G, EIF3I, EIF4A1, EIF5, EIF5A, EIF6, EMG1, EMP3, ENO1, ENTPD6, ETF1, FAU, FHL2, FOSL1,
FXYD5, GINS1, GLRX2, GNB1, GNG12, GNG5, GTF2A2, GTF3A, GULP1, H3-3B, H4C3, HARS1, HAT1, HGS, HJURP, HMGA1, HMGA2, HMGN1, HMGN2, HNRNPAB, HNRNPH1, HNRNPM, HPCAL1, HSP90AA1, HSP90AB1,
HSPA5, HSPA8, HSPD1, HYI, IFNGR2, ILF2, ILK, IMP4, IMPA1, IRAK1, ITPRID2, JTB, KIF2C, KPNB1, KRT18, LAPTM5, LMNA, LPXN, LRRC59, LSM4, MAGEA3, MAGEA6, MAPRE1, MCM7, MEA1,
MGLL, MOK, MRPL15, MRPL33, MRPL39, MRTO4, MT1HL1, MXRA7, MYL12B, MYL6, NCAPG, NME1, NOMO2, NOP56, NPM1, NRAS, NSA2, NT5E, NUCLEOLIN, NUDC, ODC1, OLA1, PARK7, PFDN2, PFN1,
PHB2, PLP2, PMP22, POLR2L, POLR3K, POMP, POP7, PPIA, PPP1CA, PPP1R14B, PPP2CA, PRMT1, PRNP, PSMA1, PSMA5, PSMA7, PSMB4, PSMB5, PSMB6, PSMB7, PSMC1, PSMC3, PSMC5, PSMD14, PSMD2,
PSMD6, PSMD8, PSME3, PTBP1, PTP4A2, PTS, PUF60, PYGB, RAB5IF, RAC1, RAN, RBBP4, RCAN1, RHOC, RIC8A, RND3, RNPS1, RPL11, RPL18AP3, RPL24, RPL29, RPL36A, RPL36AL, RPL37, RPL7A,
RPL8, RPS12, RPS15, RPS17, RPS18, RPS21, RPS23, RPS26, RPS29, RPS3, RPS4Y1, RPS5, RPS6, RPSA, RRM2, S100A10, S100A11, SDC4, SEC61B, SERF2, SERPINE2, SETP4, SFRP1, SH2B3, SH3BGRL3,
SLC20A1, SLC25A5, SLC4A2, SMAGP, SMS, SNRNP25, SNRPB, SNRPB2, SNRPG, SPATS2L, SPRY2, SRM, SRP9, SRSF1, SRSF2, SRSF3, SRSF4, STARD7, STIP1, STOML2, TAX1BP3, TCEA1, TEX30, TIMM10, TIMM13,
TIMP3, TM4SF1, TMA7, TMEM158, TMSB4X, TMX1, TNFRSF12A, TPM1, TPRKB, TPX2, TRIOBP, TRPV2, TSC22D1, TSPAN13, TUBA1C, TUBB, TUBB3, TUBB4B, TUBB6, TUBG1, TUFM, TYMS, U2AF1, UBA52, UBC,
UBE2C, UBE2M, UBE2S, VAPA, VBP1, WDR1, XRCC5, YWHAQ, YWHAZ, ZMPSTE24, ZNF706, ZWINT
